Organism: Homo sapiens
Source: Enrichr library RNA-Seq Disease Gene and Drug Signatures from GEO
Set type: genes differentially expressed between conditions of a GEO RNA-seq study
Resource: http://www.ncbi.nlm.nih.gov/geo/

Up-regulated or higher (498):
PTPRG, CLTC, PLIN2, THY1, MME, PTGER3, SH3BGRL3, PDE3B, TNPO1, ENO1, FERMT3, NOMO1, MT-CO1, ABHD2, ATP13A3, CANX, PEA15, PLEC, SLC19A3, CD109, MEGF9, COL1A1, SCUBE2, ABCA2, CSTB,
ST14, CBLB, CTSZ, ITGAM, CHIT1, TTC3, MRTFB, ACTR2, C5AR1, IQGAP1, TIMP4, ACACA, LGMN, HSP90B1, DHDDS, CPEB4, ENAH, ASAH1, EGR1, PLD3, NEK7, FLNA, ADA2, MMP19, CXCL16,
GBE1, NOTCH3, PRUNE2, MS4A7, SGK1, PAPSS1, ANXA1, COL6A1, ASPN, CP, ADAM9, C1QC, FASN, ALDH4A1, ADAM12, GLG1, CAPN2, ACP5, CD9, SEMA5A, PLEKHO2, PEG10, DIAPH1, JAK1, CHRDL1,
LOXL2, ITGA5, CCDC3, MEDAG, POSTN, CTSL, IFI30, ARPC2, KIF5B, EFEMP1, PLTP, KCTD12, SCARA5, SMIM14, PDE4DIP, IL6ST, SOAT1, CALD1, KCNAB2, CTSS, GPNMB, UGP2, IGFBP4, TAGLN, RPL9,
MCAM, PDIA6, PRG4, ATP9A, SPP1, PABPC4, NABP1, NRCAM, GLDN, SLIT3, C1R, QSOX1, RAB31, NBPF26, ITGB1, GM2A, IGHG2, ZNF106, LAMB3, VIM, NCEH1, TPSAB1, COL3A1, FAT1, GPX3,
MAN1A1, CIDEC, ZMIZ1, PHLDA1, LSP1, HLA-DRB4, CLIC6, DBI, ACSS2, NMT2, NDRG1, OSTM1, ITGA3, MRC1, AKR1C3, ELOVL6, CRYAB, IGLC3, GPC4, MT2A, FBLN2, HLA-DQA1, SPOCK1, ARHGAP21, WASHC4,
GAS7, TTYH3, BTG1, CAPG, COL6A3, PLXNA4, MYL9, ID4, RHOB, FPR3, WWTR1, LIPA, CHI3L1, IGHA2, LPP, TGOLN2, GPC6, PKP2, ITGB1BP1, IL1R1, CTSB, SPARC, ARPC1B, MAN2B1, TM4SF19,
NRP2, PDK4, FOSB, SNED1, PALM2AKAP2, FABP5, LGALS9, LDHB, CERCAM, MATK, ACLY, RHOU, LGALS3, MEST, SH3GLB1, CHI3L2, IGFBP3, IGHG1, S100A10, RPS2P5, RAB7B, LEP, LBP, CH507-42P11, MMP9,
VKORC1L1, SASH1, NAP1L1, FTH1, IGKC, CD163, HERC2P2, TPM3, ENG, ZNF664, MYOF, NUAK1, CD82, GLIPR1, DTX1, KIAA0930, MYO5A, SCARB2, FTL, CD248, MAFB, NPC2, GNG12, NCKAP1L, ATP6V1B2,
GYG2, PDE8B, VWF, CAV1, RGS5, REEP3, RTN4, CDC50A, CCDC69, MLEC, S100A11, RAB2A, GRN, GPATCH11, MAP1B, ADAMTS5, HAVCR2, COL1A2, TPM2, DGAT2, PRSS23, CCDC88A, SVEP1, CYP1B1, MMP14,
TF, MYC, PPT1, ASPH, SEC62, BLTP2, TKT, CILP, MDH1, MYCBP2, TNC, ATP6AP2, VSIG4, CACNA2D1, CD4, GPAM, MSR1, TMEM170B, HEBP2, TIMP3, FOS, FAM89A, PLIN4, ZNF385A, TMBIM1,
SERINC1, PTPRC, DMXL2, CES1, CLU, NCF2, PC, LAMC1, ACAA2, S1PR3, APLP2, MAP4, JUN, ECHDC1, LRRC32, GNS, TBC1D16, USP9X, LHFPL2, HEXB, TMSB4X, MT1E, SDC4, MGST1, LDHA,
PPL, CORO1C, BCAT1, MGAT1, EPS8, IGF2R, ASAP2, APOE, ACSL4, ALCAM, IRAK1, SOCS3, GFPT1, YBX1, GLIPR2, TYROBP, APOB, ME1, PRKAR2B, RPS18, MFSD12, ADAMTS2, LNPEP, PSAP, LPL,
RELN, NCKAP1, ATP1A2, TGFBI, NOMO3, DSTN, C1QB, CD44, TLN1, CYP1A1, DDR2, IL10RA, EIF5, TALDO1, RNF11, ITGB5, MAMDC2, C7, TRAM2, SFRP2, SLC6A6, SEL1L, PLA2G7, CD84, P4HB,
ADAMTS1, FGR, CLIC4, CD68, ADAM10, PLEK, IGFBP5, ARHGAP31, LCP1, AP000769, PRKAR1A, S100A4, BCAP31, HDLBP, SORT1, C1S, TSKU, APP, PDPR, IQGAP2, MFAP5, NQO1, SAMHD1, CCND1, KLF6,
ABI3BP, RP11-1212A22, SPOCD1, HSPA12A, ZEB2, EEA1, JCHAIN, ITGAV, RHOQ, AKR1C1, RGCC, COL6A2, MS4A4A, DOCK11, CMKLR1, SRPX, COL4A1, SLC15A3, DPT, SEMA3G, TGM2, AXL, NOTCH4, MDFIC, LRP1,
SLFN5, CTSC, MACROH2A1, COL4A2, SDC2, CXCL12, ALDOC, LYZ, HSP90AA1, ZBED3, FCGR2A, SPON1, CPAMD8, FN1, NAA50, COLEC12, RAB13, CALU, IL1RN, SLCO2B1, TNIP1, HMOX1, RHOA, LAPTM5, CDKN2B,
DYNC1H1, BGN, CD53, LAMA2, PLBD2, GMFB, FCGBP, PLVAP, HSD17B4, BLOC1S5-TXNDC5, F3, ERAP2, RNF213, MT-CO2, CAB39, PLA2G2A, KLF4, GPC1, LUM, ANK2, INSIG1, COL5A2, AHCYL1, VCAN, CTSD,
EMILIN2, KCNE3, PKM, CEP170B, PAPLN, AOX1, ARHGEF2, PKD1P1, PLOD2, CD276, S100A6, VLDLR, UBC, MFGE8, FADS2, MMP7, FADS1, PARVA, PCSK7, APOLD1, MYO1D, DDX3X, ANPEP, OLFM2, RRM2B,
TMT1A, GOLGA4, TIMP1, F13A1, PIK3R3, ITGAX, PECAM1, TFRC, XYLT1, ITGB2, MFSD1, ENPP1, ANXA5, COL12A1, GCLC, SAA1, MAOA, CDKN1A, DHCR24, PXDN, COL5A3, SNCG, MCL1

Down-regulated or lower (497):
ABCA8 ABCA9 ABLIM1 ABLIM3 AC013461 AC138969 AC255361 ACACB ACADVL ACKR3 ACOT2 ACOX1 ACSL1 ACTB ACTN4 ADAM15 ADCY6 ADGRA2 ADGRF5 ADH1B ADIPOQ ADIPOR2 ADIRF AEBP1 AFDN
AGPAT2 AHSA2P AIFM2 AKAP1 AKT2 ALAD ALDH2 ALDH9A1 AMOTL2 ANGPTL2 ANGPTL4 ANXA6 AOC3 APBB2 APLNR APOL3 AQP1 AQP7 ARGLU1 ARHGEF1 ARHGEF40 ARHGEF6 ARHGEF7 ASPNAT ASS1
ATF4 ATP5F1B B2M BCL6 BNIP3L BOK BSG BTF3 BTNL9 C14orf180 C1orf115 C1orf21 C1QTNF1 C3 CALCOCO1 CALM1 CAST CAT CCDC80 CCN5 CCNL2 CD151 CD164 CD300LG CD34
CD36 CD59 CD74 CD81 CD93 CD99 CDC37 CDC42EP4 CDH5 CDKN1C CEBPA CFD CFLAR CIDEA CIRBP CITED2 CLDN5 CLK1 CLMP CLSTN2 CNOT12 CNTNAP3B COBLL1 CPE CPSF1
CRY2 CS CSAD CSNK1D CTDSP2 CTNNA1 CTTN CXCL14 CYBRD1 CYTH3 DCN DDX17 DDX39B DDX5 DEPP1 DES DHRS3 DOCK9 ECH1 ECHDC2 ECM2 EEF1A1 EEF1D EEF1G EEF2
EEF2K EFCAB14 EGFL6 EGFL7 EHD2 EIF3L EIF4A2 EIF4B EIF4G2 ELMOD3 ELN ENPP2 EPAS1 EPB41L1 EPB41L2 ESYT1 ETS1 EWSR1 EZH1 FABP4 FADS3 FAM13A FAU FAXDC2 FBLN1
FBN1 FCGRT FGFR1 FHL1 FMO2 FMOD FNDC1 FSTL1 FUS G0S2 GABRE GANAB GAS6 GIGYF1 GLUL GNAS GOLGA8A GOLGA8B GPC3 GPD1 GPI GPIHBP1 GPR146 GPRC5B GPX4
GSN GSTM2 HACD2 HADH HBA2 HDAC7 HERC2P9 HK2 HLA-A HLA-B HLA-C HLA-DPB1 HLA-DQB1 HLA-DRA HLA-DRB3 HLA-E HMGB1 HMGN2 HNRNPA1 HNRNPA2B1 HNRNPA3 HNRNPDL HNRNPH1 HNRNPK HNRNPU
HOOK2 HSP90AB1 HSPA1A HSPA1B HSPA8 HSPB6 HSPB7 HTRA1 ID1 IER2 IFITM3 IGF2 ILF3 INTS3 ITGA1 ITGA7 ITIH5 ITM2B ITSN1 JCAD KANK1 KCNIP2 KDR KLB KLF13
KLF2 KLHL21 LAMB1 LAMB2 LAPTM4A LENG8 LGALS1 LGALS3BP LHFPL6 LIMA1 LIMCH1 LIMS2 LIPE LRP5 LTBP3 LTBP4 LUC7L3 LZTS2 MAN2A2 MAN2C1 MATN2 MCF2L MFAP4 MGLL MGP
MGST3 MKNK2 MLLT6 MLXIPL MMD MMP2 MRC2 MT-ATP6 MT-CO3 MT-CYB MT-ND1 MT-ND3 MT-ND4 MT-ND4L MT-ND5 MTATP6P1 MTND2P28 MTND4P12 MTRNR2L1 MTRNR2L12 MTRNR2L8 MTURN MXRA5 MXRA7 MXRA8
MYADM MYH11 MYH9 MYL6 MYLK MYO15B MYO1C MYOC NACA NDRG2 NFIC NFIX NHERF2 NISCH NME4 NNAT NOP53 NPIPB5 NR4A1 NRBP2 NRP1 NTRK2 NUCKS1 NUMA1 OGA
OGT ORMDL3 PABPN1 PALMD PBXIP1 PCBP2 PCOLCE2 PCYOX1 PDE2A PDXK PDZD2 PER1 PER3 PFKFB3 PGM1 PHLDB1 PI16 PICALM PIEZO1 PIK3R1 PILRB PKD1 PKD1L2 PKD1P5 PLAAT3
PLEKHG5 PLIN1 PLIN5 PLPP3 PLS3 PMEPA1 PNISR PNPLA2 PODN PODXL PPP1R12B PPP1R1A PRPF8 PRRC2B PTBP1 PTEN PTMA PTPRM PTPRS PXN RAB1B RACK1 RALGDS RAPGEF3 RARRES2
RASA3 RASD1 RBM3 RBM39 RBM5 RBP4 RFTN1 RNASE1 ROBO4 RP11-1212A22 RP11-206L10 RPL10 RPL11 RPL13 RPL13A RPL15 RPL18 RPL19 RPL22 RPL23 RPL23A RPL24 RPL26 RPL27A RPL29
RPL3 RPL30 RPL31 RPL32 RPL34 RPL37 RPL37A RPL4 RPL41 RPL5 RPL6 RPL7 RPL7A RPL8 RPL9P8 RPLP1 RPLP2 RPS11 RPS12 RPS13 RPS14 RPS15 RPS15A RPS16 RPS17
RPS20 RPS23 RPS24 RPS25 RPS26 RPS27 RPS27A RPS28 RPS3 RPS3A RPS4Y1 RPS6 RPS7 RPS8 RSRP1 S100B SAA2 SAR1A SCN4A SELENBP1 SELENOP SEMA3B SERPINF1 SERPING1 SF1
SF3B1 SFPQ SFRP1 SFRP4 SH3BP5 SHC1 SIK2 SLC1A5 SLC25A6 SLC29A1 SLC29A4 SLC7A10 SMTN SNRNP200 SNRNP70 SOD3 SORBS1 SPARCL1 SPATA20 SPTBN1 SRRM2 SRSF2 SRSF5 STAT5A STAT5B
SUN1 SYNPO TACC1 TBC1D2B TBC1D9B TECR TEF TGFBR2 THBS4 THRSP TIE1 TIMP2 TINAGL1 TLE5 TM7SF2 TMEM259 TMEM37 TMSB10 TNFAIP2 TNMD TNS1 TNS2 TNXB TPM1 TPT1
TRDN TRIM22 TRIM56 TRIM8 TRIP10 TSPAN3 TSPAN4 TUBA1A TUBB TXNIP UACA UBA1 UBA52 UBB UCP2 VEGFA WARS1 WASH5P YAP1 YWHAZ ZFAND5 ZFP36L1

Gene set: Cushing's Syndrome Adipose GSE66446
Study: GSE66446
